CPC020 A549 6H-fluconazole-10.0
Homo sapiens, Enrichr library LINCS L1000 Chem Pert

Set type: genes differentially expressed after treatment with a drug or compound
Resource: https://clue.io/

Up-regulated or higher (61):
ADCY1 ADH5 AHCYL2 AKR1C1 APMAP ARFIP1 ARID4B ARID5B ASB4 ATXN1 AURKA BMP8A BTBD2 BTF3P11 C11orf71 C14orf93 CARHSP1 CASC3 CBLB CCDC59 CCHCR1 CCL18 CCNB2 CFLAR CHERP
CTSE DYRK1B ELAVL4 FBXL6 FGA FRZB H2AX HLA-DRA HLA-F-AS1 HTR2C HTR3A HUNK IGSF3 IL16 IRS4 ITGA2 ITGB5 KLHL22 LAP3 LMO4 LSM14A MACROH2A1 MARS1 NPM1 NPRL3
PDGFA PRCP SLC5A6 SMC3 SOX11 TIPARP TRIM13 WASHC3 ZNF451 ZNF821 ZNF83

Down-regulated or lower (57):
- ACKR4 (atypical chemokine receptor 4)
- ACSL5 (acyl-CoA synthetase long chain family member 5)
- AGO1 (argonaute RISC component 1)
- AKIRIN2-AS1
- AKR1A1 (aldo-keto reductase family 1 member A1)
- ALG12 (ALG12 alpha-1,6-mannosyltransferase)
- ALX3 (ALX homeobox 3)
- AOAH (acyloxyacyl hydrolase)
- AP3S2 (adaptor related protein complex 3 subunit sigma 2)
- API5 (apoptosis inhibitor 5)
- AQP1 (aquaporin 1 (Colton blood group))
- ARHGAP25 (Rho GTPase activating protein 25)
- ART3 (ADP-ribosyltransferase 3 (inactive))
- ASGR1 (asialoglycoprotein receptor 1)
- ASS1 (argininosuccinate synthase 1)
- ATN1 (atrophin 1)
- ATP2A3 (ATPase sarcoplasmic/endoplasmic reticulum Ca2+ transporting 3)
- ATXN2L (ataxin 2 like)
- BICD2 (BICD cargo adaptor 2)
- BTBD7 (BTB domain containing 7)
- CAPRIN1 (cell cycle associated protein 1)
- CARMIL1 (capping protein regulator and myosin 1 linker 1)
- CCR3 (C-C motif chemokine receptor 3)
- CDKN2D (cyclin dependent kinase inhibitor 2D)
- CEP68 (centrosomal protein 68)
- CHRNB3 (cholinergic receptor nicotinic beta 3 subunit)
- CIZ1 (CDKN1A interacting zinc finger protein 1)
- CLDN7 (claudin 7)
- CLGN (calmegin)
- CLN8 (CLN8 transmembrane ER and ERGIC protein)
- COL10A1 (collagen type X alpha 1 chain)
- COX7C (cytochrome c oxidase subunit 7C)
- CPA2 (carboxypeptidase A2)
- CRNN (cornulin)
- DMD (dystrophin)
- DNAL4 (dynein axonemal light chain 4)
- EGFR (epidermal growth factor receptor)
- F7 (coagulation factor VII)
- GCAT (glycine C-acetyltransferase)
- GDPD5 (glycerophosphodiester phosphodiesterase domain containing 5)
- GYPB (glycophorin B (MNS blood group))
- HCG4 (HLA complex group 4)
- HSD17B12 (hydroxysteroid 17-beta dehydrogenase 12)
- IDUA (alpha-L-iduronidase)
- IVD (isovaleryl-CoA dehydrogenase)
- JPT2 (Jupiter microtubule associated homolog 2)
- LCOR (ligand dependent nuclear receptor corepressor)
- LOC100505650
- MIA2 (MIA SH3 domain ER export factor 2)
- MVB12B (multivesicular body subunit 12B)
- NR1I2 (nuclear receptor subfamily 1 group I member 2)
- RNASEH2A (ribonuclease H2 subunit A)
- SH3BP5 (SH3 domain binding protein 5)
- SNHG20 (small nucleolar RNA host gene 20)
- TFDP1 (transcription factor Dp-1)
- TSPAN4 (tetraspanin 4)
- XBP1 (X-box binding protein 1)
